# ticlopidine-1895

Organism: Homo sapiens
Source: Harmonizome dataset CMAP Signatures of Differentially Expressed Genes for Small Molecules
Set type: small molecule perturbation
Association: gene-small molecule associations by differential expression of gene following small molecule perturbation
Measurement: gene expression by microarray

Increased expression (97):
- GJD2 (gap junction protein delta 2)
- L2HGDH (L-2-hydroxyglutarate dehydrogenase)
- RNF121 (ring finger protein 121)
- ALPK1 (alpha kinase 1)
- N4BP2L1 (NEDD4 binding protein 2 like 1)
- ITPR1 (inositol 1,4,5-trisphosphate receptor type 1)
- NADK (NAD kinase)
- SLC7A9 (solute carrier family 7 member 9)
- TRIM45 (tripartite motif containing 45)
- ACVR2B (activin A receptor type 2B)
- DRD5 (dopamine receptor D5)
- PDXK (pyridoxal kinase)
- USF2 (upstream transcription factor 2, c-fos interacting)
- RGS12 (regulator of G protein signaling 12)
- OLFML2A (olfactomedin like 2A)
- TMEM70 (transmembrane protein 70)
- FGFR4 (fibroblast growth factor receptor 4)
- NPPA (natriuretic peptide A)
- NXT2 (nuclear transport factor 2 like export factor 2)
- ZNF710 (zinc finger protein 710)
- OAS1 (2'-5'-oligoadenylate synthetase 1)
- PRDX2 (peroxiredoxin 2)
- TNFRSF8 (TNF receptor superfamily member 8)
- PRDM11 (PR/SET domain 11)
- MYO1E (myosin IE)
- TFAP4 (transcription factor AP-4)
- BMP2 (bone morphogenetic protein 2)
- ZHX3 (zinc fingers and homeoboxes 3)
- MICALL2 (MICAL like 2)
- PPFIA3 (PPFI scaffold protein A3)
- IFI16 (interferon gamma inducible protein 16)
- ZC3H7B (zinc finger CCCH-type containing 7B)
- CNGB3 (cyclic nucleotide gated channel subunit beta 3)
- BCL2 (BCL2 apoptosis regulator)
- WNT5A (Wnt family member 5A)
- RPL14 (ribosomal protein L14)
- CNPY3 (canopy FGF signaling regulator 3)
- EGR4 (early growth response 4)
- KIR2DL5A (killer cell immunoglobulin like receptor, two Ig domains and long cytoplasmic tail 5A)
- IFIH1 (interferon induced with helicase C domain 1)
- ZNF688 (zinc finger protein 688)
- ABCB9 (ATP binding cassette subfamily B member 9)
- HTR4 (5-hydroxytryptamine receptor 4)
- CHPF2 (chondroitin polymerizing factor 2)
- MASP2 (MBL associated serine protease 2)
- SLC7A11 (solute carrier family 7 member 11)
- CDK12 (cyclin dependent kinase 12)
- IFIT2 (interferon induced protein with tetratricopeptide repeats 2)
- FSD1 (fibronectin type III and SPRY domain containing 1)
- EIF1 (eukaryotic translation initiation factor 1)
- DDX60 (DExD/H-box helicase 60)
- KLHL18 (kelch like family member 18)
- C6 (complement C6)
- RAMP3 (receptor activity modifying protein 3)
- PLK3 (polo like kinase 3)
- TSN (translin)
- FZD8 (frizzled class receptor 8)
- STARD8 (StAR related lipid transfer domain containing 8)
- SFTPB (surfactant protein B)
- TAOK1 (TAO kinase 1)
- AKAP13 (A-kinase anchoring protein 13)
- THRB (thyroid hormone receptor beta)
- GRIA4 (glutamate ionotropic receptor AMPA type subunit 4)
- ZNF721 (zinc finger protein 721)
- MPDZ (multiple PDZ domain crumbs cell polarity complex component)
- TRAPPC2 (trafficking protein particle complex subunit 2)
- HOXB7 (homeobox B7)
- PSD4 (pleckstrin and Sec7 domain containing 4)
- NTRK2 (neurotrophic receptor tyrosine kinase 2)
- TRAPPC11 (trafficking protein particle complex subunit 11)
- SYT13 (synaptotagmin 13)
- PDK3 (pyruvate dehydrogenase kinase 3)
- DAPP1 (dual adaptor of phosphotyrosine and 3-phosphoinositides 1)
- CNNM2 (cyclin and CBS domain divalent metal cation transport mediator 2)
- TSPAN15 (tetraspanin 15)
- SQSTM1 (sequestosome 1)
- GJB1 (gap junction protein beta 1)
- TSHZ2 (teashirt zinc finger homeobox 2)
- COL5A3 (collagen type V alpha 3 chain)
- SPOCK2 (SPARC (osteonectin), cwcv and kazal like domains proteoglycan 2)
- OR6A2 (olfactory receptor family 6 subfamily A member 2)
- TRAPPC14 (trafficking protein particle complex subunit 14)
- LYPD3 (LY6/PLAUR domain containing 3)
- PDCL (phosducin like)
- PCOTH (prostate and testis expressed opposite C1QTNF9B and MIPEP)
- LAIR1 (leukocyte associated immunoglobulin like receptor 1)
- OGFR (opioid growth factor receptor)
- GNL1 (G protein nucleolar 1)
- PNISR (PNN interacting serine and arginine rich protein)
- KCNN4 (potassium calcium-activated channel subfamily N member 4)
- EPB41L1 (erythrocyte membrane protein band 4.1 like 1)
- POLD4 (DNA polymerase delta 4, accessory subunit)
- MX1 (MX dynamin like GTPase 1)
- FSCN1 (fascin actin-bundling protein 1)
- CD53 (CD53 molecule)
- USP48 (ubiquitin specific peptidase 48)
- PTPN6 (protein tyrosine phosphatase non-receptor type 6)

Decreased expression (98):
- GLMN (glomulin)
- ASH2L (ASH2 like, histone lysine methyltransferase complex subunit)
- NDUFAF4 (NADH:ubiquinone oxidoreductase complex assembly factor 4)
- SCML1 (Scm polycomb group protein like 1)
- DUSP12 (dual specificity phosphatase 12)
- USP5 (ubiquitin specific peptidase 5)
- GEMIN4 (gem nuclear organelle associated protein 4)
- TULP4 (TUB like protein 4)
- HLA-DMB (major histocompatibility complex, class II, DM beta)
- RPL11 (ribosomal protein L11)
- PES1 (pescadillo ribosomal biogenesis factor 1)
- APPL2 (adaptor protein, phosphotyrosine interacting with PH domain and leucine zipper 2)
- SAV1 (salvador family WW domain containing protein 1)
- POLA1 (DNA polymerase alpha 1, catalytic subunit)
- MICA (MHC class I polypeptide-related sequence A)
- PPDPF (pancreatic progenitor cell differentiation and proliferation factor)
- ZNF532 (zinc finger protein 532)
- CPOX (coproporphyrinogen oxidase)
- SLC25A13 (solute carrier family 25 member 13)
- GSTT1 (glutathione S-transferase theta 1)
- ZNF263 (zinc finger protein 263)
- SLC29A3 (solute carrier family 29 member 3)
- JUNB (JunB proto-oncogene, AP-1 transcription factor subunit)
- ZNRD2 (zinc ribbon domain containing 2)
- MAD2L1BP (MAD2L1 binding protein)
- AOPEP (aminopeptidase O (putative))
- FKBP2 (FKBP prolyl isomerase 2)
- KRT34 (keratin 34)
- ITM2C (integral membrane protein 2C)
- TRAIP (TRAF interacting protein)
- ALDH1A3 (aldehyde dehydrogenase 1 family member A3)
- ERCC3 (ERCC excision repair 3, TFIIH core complex helicase subunit)
- NME3 (NME/NM23 nucleoside diphosphate kinase 3)
- ARPC5 (actin related protein 2/3 complex subunit 5)
- ZNF552 (zinc finger protein 552)
- COMMD8 (COMM domain containing 8)
- NACC2 (NACC family member 2)
- CFAP298 (cilia and flagella associated protein 298)
- DPP3 (dipeptidyl peptidase 3)
- MYL12B (myosin light chain 12B)
- TSG101 (tumor susceptibility 101)
- NINJ1 (ninjurin 1)
- RAB36 (RAB36, member RAS oncogene family)
- BCL2A1 (BCL2 related protein A1)
- PIGN (phosphatidylinositol glycan anchor biosynthesis class N)
- NDUFA1 (NADH:ubiquinone oxidoreductase subunit A1)
- APH1A (aph-1A gamma-secretase subunit)
- PEPD (peptidase D)
- ADRB2 (adrenoceptor beta 2)
- IL24 (interleukin 24)
- ZDHHC6 (zDHHC palmitoyltransferase 6)
- AP1B1 (adaptor related protein complex 1 subunit beta 1)
- PFDN1 (prefoldin subunit 1)
- ETV4 (ETS variant transcription factor 4)
- CLK3 (CDC like kinase 3)
- RNPEPL1 (arginyl aminopeptidase like 1)
- ECHDC1 (ethylmalonyl-CoA decarboxylase 1)
- CNKSR1 (connector enhancer of kinase suppressor of Ras 1)
- HLA-J (major histocompatibility complex, class I, J (pseudogene))
- ITGAV (integrin subunit alpha V)
- C1orf35 (chromosome 1 open reading frame 35)
- MTARC1 (mitochondrial amidoxime reducing component 1)
- GSTZ1 (glutathione S-transferase zeta 1)
- IL15RA (interleukin 15 receptor subunit alpha)
- TGFBRAP1 (transforming growth factor beta receptor associated protein 1)
- ZNF394 (zinc finger protein 394)
- SPDL1 (spindle apparatus coiled-coil protein 1)
- ITGA3 (integrin subunit alpha 3)
- NFE2L2 (NFE2 like bZIP transcription factor 2)
- WDR5B (WD repeat domain 5B)
- TIMM10B (translocase of inner mitochondrial membrane 10B)
- THAP11 (THAP domain containing 11)
- LHX6 (LIM homeobox 6)
- VPS4A (vacuolar protein sorting 4 homolog A)
- FAM222B (family with sequence similarity 222 member B)
- TCTN1 (tectonic family member 1)
- PPM1G (protein phosphatase, Mg2+/Mn2+ dependent 1G)
- DYRK4 (dual specificity tyrosine phosphorylation regulated kinase 4)
- FNBP4 (formin binding protein 4)
- BARD1 (BRCA1 associated RING domain 1)
- POLR2F (RNA polymerase II, I and III subunit F)
- ASB6 (ankyrin repeat and SOCS box containing 6)
- TERF2IP (TERF2 interacting protein)
- PPP2R3C (protein phosphatase 2 regulatory subunit B''gamma)
- H2BC12L (H2B clustered histone 12 like)
- RTL8A (retrotransposon Gag like 8A)
- MCM10 (minichromosome maintenance 10 replication initiation factor)
- GOLGA7 (golgin A7)
- EXOC5 (exocyst complex component 5)
- DDA1 (DET1 and DDB1 associated 1)
- SUN2 (Sad1 and UNC84 domain containing 2)
- ZNHIT2 (zinc finger HIT-type containing 2)
- NXPH4 (neurexophilin 4)
- FAF1 (Fas associated factor 1)
- POGLUT1 (protein O-glucosyltransferase 1)
- NDE1 (nudE neurodevelopment protein 1)
- LANCL1 (LanC like glutathione S-transferase 1)
- MINDY3 (MINDY lysine 48 deubiquitinase 3)
